Organism: Homo sapiens
Source: Harmonizome dataset LINCS L1000 CMAP Signatures of Differentially Expressed Genes for Small Molecules
Set type: small molecule perturbation
Association: gene-small molecule associations by differential expression of gene following small molecule perturbation
Measurement: gene expression by L1000 assay

Increased expression (30):
MYO1D SPINK1 DIPK1A ST14 ZNF395 IGF2BP3 AQP1 SSPN CEP57 TUSC3 CD40 HSD17B2 TIPARP MMP2 SGCE ANKRD46 EXT1 CA2 EPAS1 COL3A1 RGS1 JAG1 GRB7 FCGBP MFAP2
FUT1 BTG2 TRIM2 NEB CXCL14

Decreased expression (35):
VLDLR SFN SPINK2 S100A6 PEG3 SDC2 SORD TNC NEFH 1060P11.3 CD24 HSD11B1 LYZ SLC37A4 G0S2 MARCKSL1 ELOVL5 SELL ACSL1 CST3 ITPR1 PITPNC1 OSBPL8 AZGP1 SCD
ID2 BEX1 PRKCH TFF1 RHOB ZBTB38 CLU PTGES AREG HOPX

Gene set: BRD-K32010074_mw-A1-14 BRD-K32010074_HCC515_6.0_h_10.0_um
